# Cytarabine (hydrochloride)_CHP-212

Organism: Homo sapiens
Source: Harmonizome dataset Tahoe Therapeutics Tahoe 100M Perturbation Atlas
Set type: drug perturbation
Association: gene-drug perturbation associations by differential expression of gene following drug perturbation
Measurement: gene expression by RNA-seq

Cytarabine (hydrochloride) perturbation in CHP-212 cell line (Tahoe Therapeutics)

Increased expression (100):
LPIN1, MDM2, ACTG1, HSP90AB1, WDR45B, PTMA, RBPJ, PPM1D, HELZ, P4HB, FAM13A, RPL23, POTEF, HNRNPA1, COL3A1, RPS6, DDIT4, HSPA5, DHX15, HSPD1, CANX, LMNA, GDF15, ARID4B, PCBP2,
FDXR, RPS12, B2M, MEF2A, WAC, PABPC1, KPNB1, EIF3A, SSBP2, RPL35A, HSPA9, PTK2, HSP90B1, NPM1, CSNK1G1, SCD, CSDE1, AHNAK, SEPTIN9, MSI2, YWHAE, RPL13A, RPL34, RPL27, STARD4,
ZMAT3, SET, MATR3, UBA6, DNAJC5, COPA, NPEPPS, GOLGA4, SEPTIN7, CALR, RHOA, WDR43, EEF1A1, RAB6A, LDHA, RPL17-C18orf32, MYL6, RIOK3, RPL19, HSP90AA1, FAM168A, EIF4B, BIRC6, COL1A1, KDM3A,
S100A6, PJA2, QKI, FRMD4A, NUP58, WSB1, USP3, RNF145, TPM3, RPL4, OGA, VAPA, SETD5, ZNF292, ABL2, CD46, DYRK1A, ATP2B4, RERE, SEPTIN2, IGFBP3, RPLP1, MSMO1, SPAG9, SOX9

Decreased expression (100):
- IGF2 (insulin like growth factor 2)
- FMN1 (formin 1)
- TRIO (trio Rho guanine nucleotide exchange factor)
- SYT1 (synaptotagmin 1)
- MEIS2 (Meis homeobox 2)
- GAPDH (glyceraldehyde-3-phosphate dehydrogenase)
- LSAMP (limbic system associated membrane protein)
- BPTF (bromodomain PHD finger transcription factor)
- LGR5 (leucine rich repeat containing G protein-coupled receptor 5)
- PLAT (plasminogen activator, tissue type)
- ZBTB20 (zinc finger and BTB domain containing 20)
- ITPRID2 (ITPR interacting domain containing 2)
- PTPRD (protein tyrosine phosphatase receptor type D)
- NALF1 (NALCN channel auxiliary factor 1)
- RBMS3 (RNA binding motif single stranded interacting protein 3)
- PDE4D (phosphodiesterase 4D)
- KLHL13 (kelch like family member 13)
- NCAM2 (neural cell adhesion molecule 2)
- BCAS3 (BCAS3 microtubule associated cell migration factor)
- ASPM (assembly factor for spindle microtubules)
- TCF7L2 (transcription factor 7 like 2)
- THSD4 (thrombospondin type 1 domain containing 4)
- SOS1 (SOS Ras/Rac guanine nucleotide exchange factor 1)
- CLTC (clathrin heavy chain)
- PCDH9 (protocadherin 9)
- TPST1 (tyrosylprotein sulfotransferase 1)
- SLIT2 (slit guidance ligand 2)
- SLC38A2 (solute carrier family 38 member 2)
- UNC5C (unc-5 netrin receptor C)
- ARID5B (AT-rich interaction domain 5B)
- TOP2A (DNA topoisomerase II alpha)
- CENPF (centromere protein F)
- HAND2 (heart and neural crest derivatives expressed 2)
- PRKCA (protein kinase C alpha)
- NREP (neuronal regeneration related protein)
- RPS2 (ribosomal protein S2)
- TLE4 (TLE family member 4, transcriptional corepressor)
- PSD3 (pleckstrin and Sec7 domain containing 3)
- LPP (LIM domain containing preferred translocation partner in lipoma)
- DST (dystonin)
- MYO9A (myosin IXA)
- TAS2R14 (taste 2 receptor member 14)
- CSNK1A1 (casein kinase 1 alpha 1)
- VCL (vinculin)
- BICD1 (BICD cargo adaptor 1)
- CENPE (centromere protein E)
- RUNX1 (RUNX family transcription factor 1)
- DGKH (diacylglycerol kinase eta)
- PTPRK (protein tyrosine phosphatase receptor type K)
- HNRNPA2B1 (heterogeneous nuclear ribonucleoprotein A2/B1)
- LRBA (LPS responsive beige-like anchor protein)
- MKI67 (marker of proliferation Ki-67)
- CACNA2D1 (calcium voltage-gated channel auxiliary subunit alpha2delta 1)
- TMTC2 (transmembrane O-mannosyltransferase targeting cadherins 2)
- ARPP19 (cAMP regulated phosphoprotein 19)
- SBF2 (SET binding factor 2)
- ANTXR1 (ANTXR cell adhesion molecule 1)
- PCNX4 (pecanex 4)
- AOPEP (aminopeptidase O (putative))
- ZNF638 (zinc finger protein 638)
- CEP350 (centrosomal protein 350)
- RPTOR (regulatory associated protein of MTOR complex 1)
- GBE1 (1,4-alpha-glucan branching enzyme 1)
- PRKRIP1 (PRKR interacting protein 1)
- PTPRM (protein tyrosine phosphatase receptor type M)
- MAGI2 (membrane associated guanylate kinase, WW and PDZ domain containing 2)
- ZSWIM6 (zinc finger SWIM-type containing 6)
- TPM1 (tropomyosin 1)
- SDK1 (sidekick cell adhesion molecule 1)
- PTPN13 (protein tyrosine phosphatase non-receptor type 13)
- SMARCC1 (SWI/SNF related BAF chromatin remodeling complex subunit C1)
- MTDH (metadherin)
- RAB30 (RAB30, member RAS oncogene family)
- HIVEP2 (HIVEP zinc finger 2)
- CD55 (CD55 molecule (Cromer blood group))
- ZNF804A (zinc finger protein 804A)
- CACNB2 (calcium voltage-gated channel auxiliary subunit beta 2)
- ADGRG6 (adhesion G protein-coupled receptor G6)
- VPS13B (vacuolar protein sorting 13 homolog B)
- PDE3A (phosphodiesterase 3A)
- PLEKHA5 (pleckstrin homology domain containing A5)
- CDH10 (cadherin 10)
- PIBF1 (progesterone immunomodulatory binding factor 1)
- DIAPH2 (diaphanous related formin 2)
- PCTP (phosphatidylcholine transfer protein)
- PCDH7 (protocadherin 7)
- CALM2 (calmodulin 2)
- TEAD1 (TEA domain transcription factor 1)
- PDZRN3 (PDZ domain containing ring finger 3)
- EDEM3 (ER degradation enhancing alpha-mannosidase like protein 3)
- TRPS1 (transcriptional repressor GATA binding 1)
- DNAH14 (dynein axonemal heavy chain 14)
- ETV1 (ETS variant transcription factor 1)
- RBM20 (RNA binding motif protein 20)
- PHOX2B (paired like homeobox 2B)
- ACBD6 (acyl-CoA binding domain containing 6)
- RBBP6 (RB binding protein 6, ubiquitin ligase)
- EXT1 (exostosin glycosyltransferase 1)
- HERC4 (HECT and RLD domain containing E3 ubiquitin protein ligase 4)
- HDAC8 (histone deacetylase 8)
